Organism: Mus musculus
Source: Enrichr library RNAseq Automatic GEO Signatures Mouse
Set type: genes differentially expressed between conditions of a GEO RNA-seq study

Up-regulated or higher (250):
Acbd3, Acvr1b, Adamts9, Adcyap1r1, Adora1, Afap1, Aff4, Ankrd1, Ankrd33b, Arhgap21, Arhgap44, Arhgap6, Arhgef5, Arih2, Ark2c, Arl5a, Arl5b, Arrdc3, Asap2, Atp13a3, Bach2, Bltp1, Blvrb, Brd1, Cacnb4,
Ccdc117, Ccdc171, Ccdc186, Ccdc85a, Ccl27b, Cd24a, Cdr2, Cemip, Cep350, Cfap61, Chst8, Clmn, Cln8, Cnst, Col4a1, Col4a2, Cplane1, Csrnp2, Cthrc1, Cyp21a1, D7Ertd443e, Daam1, Dcstamp, Diras2, Dmxl1,
Dmxl2, Dnaaf1, Dnase2a, Eepd1, Efna1, Eif5a2, Erbb3, Esco1, Esm1, Eya3, Fam13b, Fam167a, Fam168b, Fbxo15, Fbxo30, Fbxo32, Fgd4, Flrt2, Flvcr1, Fn1, Fndc3b, Frmd6, Gata4, Gata6, Ghrh,
Gk5, Gkn2, Glb1l2, Glce, Glis3, GM10040, Gm2011, Gm5829, Gm6325, GM9864, Gnb4, Gpcpd1, Gpm6a, Gpr157, Gxylt1, Heca, Hip1r, Hoxa1, Hykk, Ifnk, Ifnlr1, Igdcc4, Inppl1, Ipmk, Irak2,
Irs2, Itgb6, Kank1, Kbtbd2, Kctd6, Kif26b, Klf8, Kmt2c, Lama1, Lamb1, Larp4b, Lcor, Lgr4, Lpar3, Lpin2, Lrrc38, Lrrc8b, Luzp1, Lysmd3, Man1a2, Map2k6, Map3k5, Mapk4, Mast4, Mboat2,
Mfge8, Mga, Mgat4a, Mical3, Mief1, Mmp10, Mme, Mogat1, Mtcl1, Mtss1, Mtus1, Muc4, Mxd1, Myl3, Myl7, Myrf, Natd1, Nfe2l3, Nhlrc3, Nid1, Npas3, Nr3c1, Nrip1, Osbp2, Osbpl2,
Osbpl8, Otud4, Pals1, Pan3, Patj, Pcyt1b, Pdgfb, Pepf, Pgm2l1, Phaf1, Phldb3, Plcxd2, Plekhm1, Pnpla8, Ppp4r1, Prl2b1, Prr9, Prune2, Psg16, Psg20, Ptbp3, Ptgfr, Ptk6, Ptpn14, Ralgps2,
Rb1, Rb1cc1, Rc3h1, Ric1, Rictor, Rlf, Rnf167, Rnf24, Rnf38, Robo2, Rragd, Ryr2, Sanbr, Scel, Scube2, Sdk2, Sec24a, Sele, Senp5, Sla, Serinc5, Sesn1, Sfxn4, Shroom2, Shroom4,
Slc14a1, Slc22a13, Slc22a15, Slc28a3, Slc30a1, Slc38a2, Slc41a2, Slc45a3, Slc5a3, Slc6a15, Slc6a17, Slc7a6, Slc9a2, Slco6c1, Smad4, Smim13, Sorl1, Sox7, Spock1, St3gal1, Stradb, Stx3, Suco, Tbc1d24, Tent5a,
Tlcd3b, Tlk1, Tmem263, Tmem72, Tmprss7, Tpbgl, Trim33, Trpc5os, Uevld, Uox, Usp31, Usp32, Usp33, Vstm2b, Wdr31, Wdr37, Wdr47, Xiap, Ypel1, Zbtb44, Zfp871, Zfp964, Zfx, Zfyve16, Zfyve26

Down-regulated or lower (250):
Ackr1, Ackr4, Acot7, Adam11, Adam15, Adap1, Adgre4, Adra1b, ADSS, Aif1, Ak2, Angpt2, Angpt4, Ankrd46, Apol10b, Apol9a, Apol9b, Arap1, Atg16l2, Atoh8, Azin2, B2m, B3gnt3, Bak1, Batf2,
BC023105, Bcam, Bco1, Bdnf, Bmp2, Boc, Btf3, C1qtnf5, C4b, Cadm3, Carinh, Casp12, Cavin1, Ccdc166, Ccl8, Cd34, Ciita, Cldn3, Cnmd, Cnn3, Cpsf3, Crym, Ctnnal1, Cyp11b1, Cyp2b10,
Dact3, Dbn1, Dcst2, Ddn, Ddx60, Dio3, Dnah6, Ebpl, Lbp, Epb41l4a, Epsti1, Erap1, Eva1c, Fam110d, Fam181b, Galr2, Gata3, Gbp10, Gbp2, Gbp3, Gbp4, Gbp5, Gbp6, Gbp7, Gbp8,
Gbp9, Gimap4, Gimap5, Gm12250, Gm43802, Gm4841, Gm7536, Gsn, Gsr, Gvin-ps2, Gvin-ps4, Gvin1, Gvin2, Gvin3, Gvin4, H2-DMb1, H2-Q4, H2-Q5, H2-Q6, H2-T10, H2-T22, Hcar2, Herc6, Icam1, Icam2,
Ido1, Ido2, Ifi203, Ifi204, Ifi205, Ifi211, Ifi27, Ifi27l2a, Ifi44, Ifi47, Ifitm3, Igf1, Igtp, Iigp1, Iigp1c, Il15ra, Irf1, Irf8, Irgm1, Irgm2, Isyna1, Kazald1, Kcnab2, Klhdc8a, Klra3,
Krt84, Lcp2, Ldhd, Ly6a, Ly6c1, Ly6c2, Ly6i, Mgp, Mid1, Mid1ip1, Mif4gd, Mlkl, Mrgprf, Mterf4, Nccrp1, Ncr1, Nlrc5, Nod1, Ntrk1, Nudt13, Nudt5, Nxn, Oas2, Olfml3, Or2v1,
Parp3, Pfdn2, Pgd, Pgp, Phf11b, Phf11d, Phyhd1, Pkdcc, Plekhs1, Poglut2, Prdx2, Prdx6, Prkg2, Prl4a1, Prps2, Prrt1, Prrx2, Psmb10, Psmb8, Psmb9, Psme1, Psme2, Ptgr1, Ptx3, Pum3,
Rcn1, Rgs2, Rhoj, Rnaseh2a, Rpe, Rpl14, Rpl22, Rpl23a, Rpl27a, Rpl29, Rpl32, Rpl36, Rpl36a, Rpl6, Rps11, Rps18, Rps2, Rps5, Rps7, Rtkn2, Rubcnl, Samd9l, Samhd1, Scn3b, Selp,
Serpina3g, Serpina3n, Serpinb9, Serping1, Sipa1l1, Slc10a6, Slc25a12, Slc43a3, Slfn2, Slfn4, Sptssa, Sqor, Srd5a1, St3gal4, Stat1, Suox, Tac2, Tap1, Tap2, Tapbp, Tapbpl, Tbx21, Tcam1, Tdo2, Tgfbr2,
Tgtp1, Tgtp2, Themis2, Thop1, Timp1, Tlr3, Tmem45a, Tnfrsf1a, Tnfsf10, Tnfsf4, Treml4, Trim12a, Trim12c, Trim26, Trim30d, Tspo, Uba7, Uvrag, Vegfd, Vps52, Vwce, Wars1, Wnt4, Xaf1, Zbp1

Set: Differences Zikv-Infected Ifnar Placentas GSE98423 1
Study: GSE98423
